BB-33-HC27_10uM
Homo sapiens, Harmonizome dataset NIBR DRUG-seq U2OS MoA Box Gene Expression Profiles

Dose=10uM, 2-cyano-4-(2-hydroxyethoxy)-N-methyl-6-(spiro[3.5]nonan-7-ylmethylamino)pyrimidine-5-carboxamide, Cathepsin S Inhibitors targeting CTSS (Novartis, 25030810)

Link: https://pubchem.ncbi.nlm.nih.gov/compound/25030810
Set type: drug perturbation
Association: gene-drug perturbation associations by differential expression of gene following drug perturbation
Measurement: gene expression by RNA-seq

Increased expression (8):
FTL, FTH1, HMOX1, APRT, CSNK2B, CST3, NBEAL1, BEST1

Decreased expression (1):
- KRT75 (keratin 75)
